Set: Norcyclobenzaprine
Species: Homo sapiens
Database: Enrichr library LINCS L1000 Chem Pert Consensus Sigs
Set type: genes differentially expressed after treatment with a drug or compound
Resource: https://maayanlab.cloud/sigcom-lincs/#/Download

Up-regulated or higher (246):
ABCC4, ABCC5, ACAT2, ACP5, ACSL3, ACTA1, ADCY9, ADGRG2, ADO, AFP, AK1, ALDH1A2, ALDH1A3, ALDOC, APBB2, APOBEC3B, APOD, ARG2, ARL6IP1, ASPN, ATP5PD, ATP6V1G1, BPIFA1, CAP2, CBR3,
CCL19, CCL20, CCL21, CCNA2, CCNG2, CD52, CD9, CDC20, CDK14, CDK2AP2, CEP350, CHRDL1, CIT, CITED2, CLGN, CNN3, COL11A1, COL15A1, COL2A1, CORO1B, CPE, CRELD2, CSRP2, CTSK, CYCS,
CYP4B1, CYP51A1, DAZAP2, DES, DHCR24, DIO2, DLK1, DMBT1, DNAJB1, DNAJB4, DNAJB9, DPT, DPYSL2, E2F2, EBP, EFEMP1, EMP2, ENPP1, EPHB2, EPHX1, ERG28, FABP4, FADS1, FBLN1, FDFT1,
FDPS, FGF13, FGFR2, FGG, FIS1, FXYD3, G3BP2, GAS1, GCH1, GCHFR, GDE1, GEM, GNA11, GNPTAB, GPNMB, GPR18, GPSM2, GREB1, GREM1, GSN, HERC6, HMGB2, HMGCS1, HOXC6, HPRT1,
HSD17B7, HSPB8, ID1, ID3, IDI1, IFI44L, IFI6, IFIT1, IFIT3, IGFBP2, IGFBP5, IL7R, INSIG1, ISG15, ISL1, KCNK3, KRAS, KRT13, KRT15, LBH, LDLR, LGALS1, LMO4, MAOA, MB,
MDH1, MED21, MFAP4, MGP, MICB, MMP3, MNAT1, MSMO1, MUC4, MUC5B, MXRA7, MYB, NANS, NBEA, NBL1, NEU1, NGRN, NPC2, NPTXR, NPY1R, NQO1, NR2F2, NR4A1, NR4A2, NSDHL,
NSL1, NUCKS1, NUPR1, NUSAP1, OAT, OGN, OLFM1, OLFM4, PARM1, PCDH17, PDGFRL, PDLIM3, PENK, PFKM, PGAM1, PHLDA1, PIP5K1B, PLCB4, PLN, PLPP3, PPM1H, PPP1R3C, PPP2R3C, PPP2R5E, PRDX2,
PRKCQ, PRKCZ, PROM1, PRR4, PTGER3, PTGER4, PTK2, RAB5B, RAP2A, RDH11, RFC5, RFX5, RNASEH2B, RNFT2, ROBO1, RSAD2, SCD, SERF2, SERPINE2, SERPINF1, SERPINI1, SFRP1, SFRP4, SHISAL1, SIX1,
SLC24A3, SLC38A6, SLC44A4, SLIT2, SORD, SQLE, STARD13, STATH, STC2, STK39, STXBP1, SUV39H1, SYT1, TES, TGFBI, TGFBR2, TGFBR3, THBS4, TIMP3, TLE2, TLE5, TMEM14B, TNNI1, TNNT1, TOX3,
TPSAB1, TPSB2, TRAPPC3, TRIB2, TRIM2, TSPAN13, TST, TTN, TUBA1A, TXNDC9, UGCG, UGP2, UQCR11, UQCRC2, VPREB1, VPREB3, VRK1, ZBTB18, ZCCHC2, ZFP36L1, ZNF184

Down-regulated or lower (247):
ABCA8, ABCG2, ADA2, ADM, AHNAK, AIF1, AKAP12, ALOX5AP, ANKRD11, ANXA1, APOC1, ARAP2, ARG1, ARHGDIB, ARHGEF4, ARPP19, ATP1B2, AZU1, B4GALT5, BATF, BCLAF1, BGN, BHLHE41, BID, BOP1,
C1QA, C3AR1, CA12, CALML5, CASP10, CCDC86, CCNL1, CD14, CD163, CD36, CDR2L, CFI, CHAC1, CHD7, CHI3L1, CHL1, CHST15, CLC, CLEC2B, COL3A1, CPD, CPVL, CRIP1, CSK, CSTA,
CTSG, CX3CR1, CXADR, CXCL8, CYB561, CYB5R2, CYBB, DAPK1, DEFA4, DKC1, DMXL2, DPAGT1, DSC1, DSE, DSP, EHD1, EIF3B, EIF4H, ELK3, ENG, EPHB6, EXOSC4, F12, F13A1, F2RL1,
FAR2, FBXW7, FCER1G, FCN1, FEZ1, FHL2, FLG, FNDC3B, FOXC1, GAB2, GBP1, GBP2, GFAP, GIMAP4, GOLGA8A, GOLGB1, GPATCH8, GPM6A, GPR37, HAMP, HEY1, HK3, HLA-DPB1, HLA-DQA1, HMGA1,
HNRNPH1, HOXB6, HRH1, HUWE1, IPO13, IRAK1, IRF1, ISOC1, ITGA2B, ITGAM, IVNS1ABP, JAG1, KANK1, KCTD12, KIAA0753, KIF1B, KLF6, KLHDC8A, KLK10, KLK5, KLK7, KPNB1, KRT1, KRT14, KRT2,
KRT7, LAMB1, LAMP5, LASP1, LCN2, LCP2, LGALS3, LILRB3, MAGEA3, MAGEA6, MAN2C1, MAP7, MARCKS, MARCKSL1, MET, MFAP3L, MGAT4B, MGLL, MICAL2, MRC2, MSX1, MUC16, MYRF, NFKBIA, NID1,
NOL6, NOTCH2, NRCAM, NXF3, OPHN1, PDGFC, PERP, PHKA1, PILRB, PIM1, PLAAT3, PLBD1, PLEK, PLIN1, PLS3, PNN, PODXL, POF1B, POU2AF1, PPBP, PPFIBP2, PPP2CB, PPRC1, PRSS21, PSMD2,
PUF60, PUM3, PXDC1, RAD23A, RCN1, RESF1, REXO2, RFTN1, RGL2, RGS5, RIC8A, RNASE2, RNASE3, RPIA, RRP12, RRP8, S100A12, S100A8, S100A9, SAMSN1, SCD5, SELENOP, SELL, SELPLG, SERPINA1,
SERPINB2, SERPINB5, SF1, SIRT3, SLC1A3, SLC25A13, SLC2A5, SLC35G2, SLC7A5, SLPI, SMC1A, SNRNP70, SNX11, SON, SORBS3, SPATA20, SPEN, SPON1, SRGN, SSRP1, STK10, STX1A, TACSTD2, TAGLN2, TARP,
TBXAS1, TFPI2, THEMIS2, TIMP4, TKTL1, TLN1, TLR4, TNFRSF17, U2SURP, UBA1, UBE2E3, UBE3B, UBE3C, USP47, VCP, VNN1, VSIG4, VWF, WLS, ZFP36, ZNF264, ZNF83
